CPC016 HT29 6H-pp 1-10.0
Homo sapiens, Enrichr library LINCS L1000 Chem Pert

Set type: genes differentially expressed after treatment with a drug or compound
Resource: https://clue.io/

Up-regulated or higher (23):
ADCY3, ALDH3B1, APOBEC3B, APOC4, C5, CALM1, CAPN10, CYP1A2, EBP, EPOR, FAM184A, HK1, ITGB5, LINC03124, MATCAP2, OXA1L, SLC3A2, SPAG7, TG, TMCO1, TRIM13, WIPI1, ZNF132

Down-regulated or lower (43):
- KLHL21 (kelch like family member 21)
- ARHGAP25 (Rho GTPase activating protein 25)
- AKR1B1 (aldo-keto reductase family 1 member B)
- DPP6 (dipeptidyl peptidase like 6)
- TCERG1 (transcription elongation regulator 1)
- ADRA1A (adrenoceptor alpha 1A)
- FGF5 (fibroblast growth factor 5)
- CEP290 (centrosomal protein 290)
- CNIH1 (cornichon family member 1)
- EP400 (E1A binding protein p400)
- CDC40 (cell division cycle 40)
- BATF (basic leucine zipper ATF-like transcription factor)
- HSPG2 (heparan sulfate proteoglycan 2)
- P4HTM (prolyl 4-hydroxylase, transmembrane)
- DYNC1I1 (dynein cytoplasmic 1 intermediate chain 1)
- ANGPTL2 (angiopoietin like 2)
- AURKA (aurora kinase A)
- IL16 (interleukin 16)
- ARHGAP28 (Rho GTPase activating protein 28)
- ATP2B1 (ATPase plasma membrane Ca2+ transporting 1)
- EED (embryonic ectoderm development)
- SPDL1 (spindle apparatus coiled-coil protein 1)
- FUBP3 (far upstream element binding protein 3)
- SMNDC1 (survival motor neuron domain containing 1)
- CTBS (chitobiase)
- DSG2 (desmoglein 2)
- ARHGAP35 (Rho GTPase activating protein 35)
- PRPF18 (pre-mRNA processing factor 18)
- AQP1 (aquaporin 1 (Colton blood group))
- DDIT4 (DNA damage inducible transcript 4)
- NAXD (NAD(P)HX dehydratase)
- LPGAT1 (lysophosphatidylglycerol acyltransferase 1)
- ANKRA2 (ankyrin repeat family A member 2)
- FAM149B1 (family with sequence similarity 149 member B1)
- CHMP6 (charged multivesicular body protein 6)
- FNBP1 (formin binding protein 1)
- MRPL19 (mitochondrial ribosomal protein L19)
- ASIC2 (acid sensing ion channel subunit 2)
- SH3BP5 (SH3 domain binding protein 5)
- NOS3 (nitric oxide synthase 3)
- IKBKB (inhibitor of nuclear factor kappa B kinase subunit beta)
- FAM153A (family with sequence similarity 153 member A)
- CA12 (carbonic anhydrase 12)
